Organism: Homo sapiens
Source: Harmonizome dataset DeepCoverMOA Drug Mechanisms of Action
Set type: drug perturbation
Association: gene-small molecule associations by differential expression of gene following small molecule perturbation
Measurement: protein expression by mass spectrometry

High expression (99):
EVA1C, ALPK3, CELSR3, ABCC9, ABCB4, FXN, HNRNPA1, KLC1, FAM117B, SATB1, TPGS2, ENTPD7, SPHK2, ZNF320, TM7SF3, SASH1, ZBTB46, FASTKD4, TPM4, MTSS2, ZDHHC23, ANAPC16, HES1, TAF1B, PARPBP,
TMEM106C, H2BC18, MCFD2, CAPRIN2, MOCOS, HNRNPU, DCHS1, SLC25A39, RPL36AL, HNRNPA3, HIF1A, CYRIB, SMO, ODC1, CCDC85B, ZNF14, GATC, CERS4, COMMD6, ZNF160, NEMP2, HSBP1, ERVK3-1, NDUFAB1, ZMYND19,
RCC2, CHCHD2P9, ZBED2, RND3, NR1H2, FER1L5, FAU, ZNF808, COA4, PITX2, GAPDH, P2RX4, LSM10, CCT5, RPS10, SIPA1L2, EIF3CL, GNB2, STX16, MIEF1, PEX26, ZNF525, NKAP, SP110, RPL19,
COL6A6, XBP1, TCP1, DBNL, TDRD9, RPL10A, PDGFC, ACIN1, ACTN1, STOML1, ACAP3, VWA1, RPS20, STEAP3, ULK1, RGN, MGA, FGFR2, ERMARD, ATP13A2, S100A5, SLC45A4, CEP70, C2orf42

Low expression (98):
STEAP1, POF1B, ALKBH5, PIP, AZGP1, NGFR, FN1, SCN11A, DNAH12, CLCN3, FRS2, HBA1, SPATA7, NFE2L2, MED8, SLC35A5, ERICH5, PTTG1IP, TXNDC15, LYST, NME6, ZYX, PIGH, NCOA4, ECM1,
KLF13, MARCKS, CES3, SMPD1, PPP1R2, TRAF5, MARCKSL1, HACD1, GREB1, FBRSL1, YAP1, ENTR1, FKBPL, MTX3, RAB11FIP4, KHSRP, TMOD3, IFI30, SELENOK, SF3B4, DERPC, PHLPP1, F8A1, TFAP2C, KRT8,
RGPD2, ZNF282, TNNC2, STYX, KMT5B, MYO18B, FBXL2, EPS15L1, FUBP1, GLMP, RECK, SAYSD1, ZNF551, LTN1, APOL2, F13A1, UQCC2, GGPS1, DCP1B, PDLIM3, FANCC, TACSTD2, LETMD1, MAP2, IGFBP2,
MISP3, IRGQ, CPE, RABEP1, SIRT3, CACNA1E, UBE2F, TSC22D4, S100PBP, LMLN, LMF1, COPS4, TAF1D, GALT, ESYT2, SYNE4, CCDC158, NDRG2, FAM114A1, ISOC2, BAK1, MCTP2, TMEM98

Set: Rifampicin
A rifamycin that is a a semisynthetic antibiotic derived from Amycolatopsis rifamycinica (previously known as Amycolatopsis mediterranei and Streptomyces mediterranei) (Chemical Entities of Biological Interest Ontology, CHEBI_28077)
Link: https://pubchem.ncbi.nlm.nih.gov/compound/135398735
